# Sirt6 (DataSet_11_265)

Organism: Mus musculus
Source: KnockTF
Method: differential expression after knockdown or knockout of a transcription factor or cofactor; direction is not given

Most changed genes, in the source's order (500):
Serpina4-ps1, Apba2, Mup7, H19, Igf2, Mup12, Mup1, Mup9, Serpina1e, Adra2a, Mup13, Hsd3b5, Mup21, Tmprss4, Cox6b2, Adcy1, Slco1a1, Cyp2d9, Ptgds, 4930546K05Rik, 4931429L15Rik, Acot5, Ly6f, Areg, Serpina12,
Cyp2d12, Sult2a7, Grid1, Saa2, Nrg1, Sstr2, Ugt2b37, Mirg, Olfm3, Meg3, Gadd45a, Tnfaip6, Ttbk1, Rian, Saa1, Abcc12, Nat8, Marveld3, Mia, Cyp4a31, Rasd2, Gldn, Cdx4, Syt14, Ak7,
Dmrta1, Slco1a8, Sult5a1, Spink5, Hhipl1, Snhg11, Mup20, Unc13b, Tmem154, Cyp2u1, Xirp1, Cib3, Acp3, Bmp8b, Col4a3, Myc, Htra4, Capn11, Nrp2, Zfp52, Irx3, Trhde, Sult3a1, Clec2h, Capn3,
Neto2, Vtcn1, Artn, Slc34a2, Hbegf, Srgap3, Pax8, Msl3l2, Ank3, Slc4a9, Irx1, Slc30a3, Sema5b, Mme, Btg2, Xlr3a, E030018B13Rik, 6030407O03Rik, Sytl5, Rdh19, 1810064F22Rik, Sertad4, Ric3, Rap1gap2, Sgk1,
Ttc39a, Rsad2, Rad51b, Col12a1, Ncam2, Dusp14, Pls1, Mmp7, Cyp2d11, Krt23, Dpy19l3, Ttll11, Sack1f, Cyp2c67, Mycn, Spin4, Lcn2, Ly6a, Npnt, Gstp2, Lrtm2, Nkx2-6, D630033O11Rik, Lepr, Peg10,
Cldn4, Mpped2, Clstn3, Slc3a1, Tiam2, Unc79, Setd4, Bmper, BC049762, Gpr12, Col5a3, Gal3st1, Trpm6, Ankrd2, Fst, Selenbp2, Elovl7, Ar, Pdxp, Pgbd1, Snai2, 1810053B23Rik, Dkk3, Plekhh1, Lrrc8b,
Gm15441, Ly6d, Zfp783, Cd9, 1810010H24Rik, Zfp37, Smpd3, Shc4, Impg2, Itga10, Fermt1, Krt10, Cidec, Enho, Dntt, Col4a5, Btc, Tceal1, Taf9b, Mogat2, Ptrh1, Tgm2, Fndc5, Slc13a4, Atp8b5,
C130083M11Rik, Fam81a, Ifit1, Slc41a3, Gdpd1, 4930404H11Rik, Atf3, Slc16a13, Cntnap1, Eif4e3, Slc7a1, Bcl2l14, E330011O21Rik, Slc35f2, Fbf1, Ugt1a9, Miox, Nek2, Ifi27l2b, Myom1, Etv4, 9030619P08Rik, Nme4, Tchh, Renbp,
Arid5a, Zfp618, Sftpd, Smox, Accs, A730036I17Rik, Cmpk2, Hsf2bp, Neil2, Rin1, Hao2, D330041H03Rik, Pvr, Nox4, Ugt1a5, Cdhr2, Calml4, 9430083A17Rik, Chrdl2, Garnl3, Trim24, Nhlrc1, Ctse, Proca1, Recql4,
Hlcs, Tmem119, Tmem163, Aqp4, Nfe2, Mapk7, Jazf1, Vil1, Wt1, Syt12, Pgap3, Kcp, Kif12, Tmem19, Muc1, Mmd2, Nipa1, Erbb4, Gsn, Trim7, Xlr4a, Specc1l, Chadl, Sult1e1, Acot6,
Tmem184c, Gm7694, Mx1, Mup6, Zc3h12d, Foxq1, Otud1, Srl, Pde4b, Fasn, Slc22a3, Smpdl3b, H2-Q1, Rwdd2a, Igsf9, Nos1ap, Krt19, Ptgfr, Sh2d7, Lrtm1, Prg4, Insc, Iqcg, Kif22, Cela1,
Mn1, Tctn3, Fam229b, Cd3e, Cgref1, Rcan1, Fibin, Cd36, Prrg4, Chrna4, Cyp2c69, Nabp1, Cx3cr1, Gm16998, Cd14, Dusp10, Ppp1r9a, Pkmyt1, Dusp9, Egf, Mapk4, Jun, Chrnb1, D16Ertd472e, Zfp300,
Raet1e, Tspan8, Acnat2, Ddx60, Tmem45a, Peli3, Slc16a6, Sftpa1, Susd4, Elmo1, Gbp11, Rassf3, Trib3, Ifi44, Bbs4, C2cd4d, Kcnk4, Nrip2, Rasl10b, Styx, Pdk4, Ddit3, Frk, Dock7, Ca7,
Mpp4, Colgalt2, Lrrc46, Tgfbr2, Pced1b, Rap1gap, Dhx58, Xaf1, Pde5a, Arrdc3, Oasl1, Drc8, BC016579, Tmem108, Lamc3, 1700020L24Rik, Aqp8, Abcb1b, Loricrin, Mrgprf, Tex12, Cd24a, Derl3, Dhx37, Qpct,
1500011B03Rik, 2310040G24Rik, A930018P22Rik, Bmal1, Pak1, Uap1l1, Fam107a, Smim1, Adrb3, Eml6, Ppp1r15a, Phospho1, Nod2, Styxl1, Sgk2, Fgfbp3, Evpl, Lipo1, Blnk, Ngb, Olig1, Bhlhb9, Spmip4, Trim30d, Clcf1,
Alox15, 2010204K13Rik, Bhlha15, Gprc5a, Nr1d1, Slc22a4, Isg15, Map3k15, Myh11, Ift70b, 2810408I11Rik, Slc2a4, Alyref2, Psd4, Sesn2, Cyp4a14, Stap1, Gm15408, Foxm1, Gm16576, Csad, Piwil2, Arfgap3, Aplp1, Ccl2,
Sgpp2, Lrp2, Trim6, Rcan2, Satb2, Ifit3, Cyp2c38, Spon1, Pard3b, Src, Adam11, Spatc1l, Cyp3a16, Acly, Egr2, Kcnk10, Gbp10, Egflam, Thrsp, Zfp334, Acot1, Esyt3, Gjc3, E2f8, Hmgb2,
Mfsd2b, Hddc2, Camkmt, Zfp456, Ffar4, Cldn7, Arhgef2, Pfn4, Prr7, Ypel1, Fras1, Prph, Stbd1, Aoc2, Tgfb2, Nkain4, Galnt7, Gm12250, Lrrc15, Pgpep1l, Igsf23, Cd274, Fbxo5, Impact, 9130019P16Rik,
Arhgap4, Runx1, Zmynd12, Zfp617, Elovl6, Mt2, Tnfrsf19, Arl4a, Cpeb1, Fzd4, Rab23, Scara3, A530013C23Rik, Snhg1, Syngr1, Sema5a, Dhrs9, Zfp941, Col7a1, Acss2, Foxj1, Tmem62, Xpo4, Cln8, Prdm9,
Mroh2a, Rgr, Slc26a6, Tmem253, Serpinb1a, Pdzk1ip1, Ocstamp, Il23a, Coprs, Kif20b, Aldoc, Ccdc30, Mctp2, P2rx3, Slc25a48, Il17rb, Cyp26a1, Scnn1a, Dot1l, A630076J17Rik, Kcnk3, Ms4a7, Ccnf, Or5m9, Raet1a
